NFE2L2 KO MOUSE GSE18344 CREEDSID GENE 964 UP
Mus musculus (genes given as human orthologs), ChEA3 benchmark signatures

Content: genes that go up after a single transcription factor is knocked out, knocked down or overexpressed (GEO study)

Genes (155):
ACOD1, ADAMTS4, ADAMTS9, AKAP12, AMHR2, ANKRD37, APOB, ARSK, ASPA, ATF3, BDKRB1, BEX4, CALCB, CALHM5, CALHM6, CCL17, CCL2, CCL22, CCL7, CCL8, CD163, CD40, CD5, CD69, CDC6,
CDH16, CDHR1, CIB1, CST8, CXCL1, CXCL10, CXCL11, CXCL2, CXCL9, CYP51A1, DMBT1, EDC3, EGR1, EHD4, EIF2S1, EPPK1, ESM1, EXD1, FABP12, FAM199X, FAT3, FMNL2, FOS, FREM1, GBP2,
GBP3, GBP6, GJB4, GOLM2, GPC5, GPR155, GRP, GVINP1, H2BP2, HAS1, HBEGF, HERC6, HOMER1, IDI1, IDO1, IFI44, IFIH1, IFIT1, IFIT2, IFIT3, IL11, IL12B, IL1B, IL6, IRF7,
IRGM, ISG15, ITGB8, IYD, JAG1, KCNE4, KLHL29, LAMA2, LAMC3, LTF, MAP4K2, MCTP2, MME, MNDA, MPP4, MT2A, MX1, MYH7, NDNF, NECTIN3, NLRC5, NNMT, NOCT, NOSTRIN, NR4A1,
OAS2, OASL, OCEL1, PCOLCE, PLA1A, PLA2G2C, PLSCR2, PLXNA2, POP4, PRICKLE3, PRKAG3, PRKG2, PSMC3IP, PXDC1, RAMP3, RBM45, RETSAT, RGS1, RGS16, RND1, RSAD2, RTP4, SCARNA13, SELE, SELP,
SFTPC, SIK1, SLAMF8, SOCS3, SPRR1A, STAT1, STK33, STX3, TAF5, TFPI2, TLR1, TMEM232, TNC, TNFRSF12A, TNFSF9, TNN, TSLP, TSPAN18, TSPAN3, TSPAN6, TTPA, UBD, USP18, USP38, VCAM1,
WIF1, XAF1, YWHAZ, ZBP1, ZBTB16
